# CPC013 PC3 24H-BRD-K19540840-10.0

Organism: Homo sapiens
Source: Enrichr library LINCS L1000 Chem Pert
Set type: genes differentially expressed after treatment with a drug or compound
Resource: https://clue.io/

Up-regulated or higher (35):
DEFB1, ABL1, LEPR, TRPM3, HNF4A, CA4, ADH5, PLEKHH3, DBI, BEX4, HUS1, CBFA2T2, AKR1C1, IDUA, DLGAP1, PROM1, AMIGO2, DLGAP4, ARHGAP28, GINS2, COPS8, GHR, NUDT7, NAXD, PGGT1B,
CRISP1, CLCNKB, ZWINT, AURKA, HIC2, GNB5, CA12, DSG2, SYNRG, MAP7D1

Down-regulated or lower (9):
CD7, CLDN7, CHKA, ACSBG1, FAM149B1, IMPDH1, BLVRA, AQP1, ERAP1
